Organism: Homo sapiens
Source: Harmonizome dataset LINCS L1000 CMAP CRISPR Knockout Consensus Signatures
Set type: gene perturbation
Association: gene-gene associations by differential expression of gene A following perturbation of gene B
Measurement: gene expression by L1000 assay

Increased expression (249):
TLR4, GNAS, IKZF1, H2AC6, SIRT3, PITX3, SERPINA1, GPX1, XIC, H1-2, TM4SF1, S100A10, RGS4, SLC2A5, PEG10, SLPI, MARCKS, PCNA, DKK1, KRT5, H2BC5, MMD, CXCL13, DPYD, NNMT,
LTF, GPRC5A, H2BC12, CNPY3, LPAR6, CD59, ALOX5, BAMBI, FN1, SH3TC1, PDGFC, COL11A1, F3, RELB, TNFSF10, MAGEB2, HACD1, POLR2D, CFI, MAGEA3, ASS1, TGFBI, CASP10, CLEC7A, BLVRB,
PLK2, SAT1, MAT2B, CHST15, FYB1, KRT19, CDCA4, RCBTB2, CP, LGALS3, NAMPT, NPTX2, SERPINA3, AKR1C3, PPT1, C5AR1, STC2, LYPD1, OPN3, TJP2, DEPP1, S100A2, P2RX5, LAPTM4B, KCNJ16,
GABRP, CD86, EVI2A, SLA, MAL, MICB, PRKCA, RGS10, OLR1, LRRC17, C3, BID, LY96, IL6ST, E2F2, KIF2C, SLC25A46, INHBA, CYBRD1, THBS1, POU2AF1, UROD, MT1E, RIN2, SLC22A4,
INHBB, IL13RA2, SERPINA5, MLF1, BACH1, CKS2, TRIB2, COL6A1, TADA2A, TAL1, PGD, AKT3, MT2A, LEF1, WASHC4, BANK1, SERPINE2, TKTL1, CLMN, EMP1, CETN2, TCL1A, FPR1, VCAN, ZBTB18,
STON1, CHP1, ANKRD28, ST6GAL1, KRT17, GLIPR1, FXYD5, FEZ2, APOBEC3A, ST6GALNAC5, IFI16, IL7R, APOBEC3B, MSLN, ADGRE1, PNMA8A, LOX, RRAS, TMEM230, FOXG1, CFB, IGFBP1, TREM1, UBE2D1, COL10A1,
MBOAT7, DEFB1, IL1RAP, TMEM131L, ANXA2P2, MSMB, POPDC3, MAGEA4, MRPL40, CTSB, CHST7, TIMP1, RPA3, TNNT1, CTBS, ANPEP, IFI30, NPC2, ADORA2B, FGA, DLK1, SOD2, FGB, ID3, ADK,
G6PD, ARHGDIB, COL6A3, DUOX2, GAP43, CYP3A7, RFTN1, WDR41, SNAI2, FGG, MSR1, IGF2BP3, HSPA6, ASNS, KRT7, NUDT11, KLK10, SLC15A2, SCN3A, LY86, JCHAIN, COL5A2, DNAJC6, CD1B, DHRS9,
ZNF354A, GALNT1, SPARC, ID1, NRGN, MAP1LC3B, MAP3K7CL, HLA-DRA, COG7, ALDH5A1, HSPBAP1, SDC4, GPR65, SEPTIN6, AGA, PGGHG, TMEM158, CD14, MXRA7, BPGM, AQP9, CNN3, MAGEA12, GADD45A, CRHBP,
MYL6B, ESM1, GLUD2, UXS1, CHPT1, MZB1, MT1G, PLXNB2, SUGCT, PLSCR1, ELL2, IGSF6, RUBCNL, NSL1, CEMIP, STK17A, PDE4A, ADD3, SGCE, FABP7, HILPDA, ERGIC3, CDH6, UGT2B28

Decreased expression (248):
RPS4Y1 TFF3 TOX3 ACKR3 HPGD MYH11 AGR2 MATN2 ARID4A NDRG1 RAB25 SRC ACTG2 STAP2 COL14A1 SMTN PLA1A NFATC3 MAP7 LSM5 ESRP1 PLN SFRP4 CNN1 TLCD3A
FGFR1 PDZRN3 PMP22 STK26 PTCH1 P2RY14 MGLL MYO6 MTMR11 LPP CADM1 SETBP1 PBX1 CALML5 CXCL12 NAV2 MMP12 OSR2 SEMA6A MGP PACSIN3 PCP4 CCL19 GREM1 DES
COL15A1 HYOU1 CGA TGFBR3 TYRP1 LPCAT1 FMOD HSPB8 CYB5A SPINK1 GPX2 FZD5 SYNE1 PTGIS SFRP1 RPS6KA2 PTGS2 ANK2 SLIT2 SPRY1 DACH1 EIF1AY ARID1A DCN PUM1
PNISR LEFTY1 KDM5D TMEM45A APOD LGR5 MEF2C TSPYL5 UNC13B HEPH IMPA2 TTC39A CD164 LORICRIN DST TRPM4 PNN KANK2 KMT2A ESRP2 AKAP8 TUBA4A EMP2 SLC39A8 CALCA
MFAP5 CACNA2D2 SPINK5 ATP5F1D S100A8 GAL NFASC ATP2C2 PER3 KRT2 MPRIP SLC39A6 LTBP2 BST2 BMP6 STXBP1 LTBP1 GPATCH8 IRS1 ITM2A DPT FOSB ZBTB1 PRSS8 NVL
GOLGA4 MYO1D CLEC11A MMP2 TCIM INSR CITED2 CLDN4 NCAM1 DCLK1 DACT1 COL16A1 ATP1A1 FILIP1L CSNK1E MFAP2 HSD17B2 RALGPS1 PDZK1 SPON2 INTS3 FBLN1 ADGRL2 TP63 HOPX
MCF2L GAREM1 GMDS DSC1 PMM2 FYCO1 MMP3 ACADVL TMEM87A C1R MYLK RAPGEF5 TSPO ADAMTSL3 DPYSL3 HNRNPA0 KLF6 DAAM1 RGS5 PCSK5 MAPKAPK2 FZD10 TPSAB1 ARHGEF10 NANOG
POF1B ANO1 GPNMB TLE2 FOXF1 ABCB1 NDNF LTBP4 MAB21L2 VSTM4 IGF1 EPCAM S100A7 LONP2 GGCT DEGS1 COXFA4L2 DYNC1H1 TM9SF3 MFAP4 ITPR3 GOLGB1 RELN ATP6V0A1 TNFSF13
DAZAP1 JUP NDRG2 TOB2 ESR1 HMG20B GAB2 IGHMBP2 RCAN2 KANK1 ARGLU1 GPSM2 ZBTB20 IVL ICMT PDXDC1 EXPH5 SAMD4A DUSP5 LAMP5 SLAMF1 PHACTR2 PKP4 TFF1 P4HB
BMPR1A ELAC2 SOX13 ELAPOR1 MINDY1 EMILIN1 CTSH RAPSN RAB38 DLG3 C2CD5 KRT1 ANP32E RPL10 GRHL2 VWF ELF5 TNXB CELF1 SLC37A1 CTSZ TPBG CCL21

Set: ASMT
Link: https://ncbi.nlm.nih.gov/gene/438
